Venlafaxine-320 mg/kg in Water-Rat-Liver-1d
Rattus norvegicus, Enrichr library DrugMatrix

Set type: genes differentially expressed in rat or human cells and tissues after a compound
Resource: https://ntp.niehs.nih.gov/drugmatrix/

Up-regulated or higher (336):
Cnppd1, Spcs3, Jtb, Tyrobp, Mrpl9, Serping1, Sertad1, Pccb, Tmed2, Lamtor1, Cstb, Hsd17b6, Pah, Atp5mf, Snx5, Psme1, Psmb3, Psmb7, Acad8, Txndc15, Cxcl9, Tff3, Prodh2, Apcs, Tram1,
Acly, Gmppa, RT1-Da, Atp1b1, Abcc2, Prph, Akt2, Urah, Klkb1, Tm9sf2, Alb, Dus1l, Adtrp, Ang, Pkp2, Hspa8, Mpst, Rpl23, Ddx42, Ccl5, Sult1a1, Sds, Ahcy, Vim, Tmem150a,
Tmem50a, C5h1orf210, Dnajc15, Txn1, Cpn1, Sult2a1, Hmgcs1, Cnn3, Aif1, Slc22a7, Herpud1, Echdc2, Rnaset2, Ufsp2, Srd5a1, Stradb, Araf, Cd74, Slc37a4, Sar1b, Baat, Tmem223, Sdc2, Rmnd5a, Cebpa,
Slco2b1, Ftcd, Lrp11, Cmc1, Use1, Naxd, Rpl35a, Fkbp1a, Rnf130, Pgrmc1, Serpina3c, Txndc12, Nit2, Sec63, Osgin1, Pbld1, Sparc, RGD1565157, Cbfb, Lipc, Pop5, Tmem256, Gls2, Mtarc2, Cpt1a,
Jade1, Scp2, Pnrc2, Eci3, Gchfr, Erlin1, Plbd2, Bri3, Ndufb8, Fetub, Slc66a2, Ndufb10, RGD1564906, Rnls, Shmt2, Mrpl30, Reln, Sorbs1, Rbp1, Nedd8, As3mt, Mat2b, C5h1orf50, Tm4sf4, Acadm,
Cp, Timm10, Cyp2a2, Ugt2b15, Bsg, Vkorc1, Slc25a10, Slpi, Acsl4, Golga7, Slc38a3, Nr0b2, Hao2, Serpina3n, Orm1, Hexa, Cyp2e1, Spp2, Fasn, Abat, Hnrnpm, Mtarc1, Brox, Psmc2, Eef2,
Timm13, Apobec1, Akr1c14, Lgals8, Cisd1, Rpl10, C1qa, Rps20, Fgb, Ctsl, Cox7b, Ctss, Cd302, Cept1, Fgf9, Furin, Serpina11, Rack1, Sirt5, Rnd2, Rbbp7, Slc25a30, Mrps33, Mrpl16, Itih4,
Enpep, Osbpl9, Slc2a2, Cyp51, Dpyd, Asgr2, Wdr12, Sdcbp, Kat2b, RT1-DMb, Stard10, Mbl1, Aspg, Sephs1, Hrg, Dgat2, C1qc, Gsta2, Gc, Babam2, HSD3B, Ctla2a, SULT1C1, Prdx2, Uso1,
Anxa1, Ube2b, Cxcl1, Acadvl, Dnajc3, Kdelr1, Aox1, Cdh17, Tmem97, Ilk, Tcp1, Fahd2a, Zfp260, Slc10a1, Dram2, Mtus1, Hadhb, Nupr1, Fxyd2, Os9, Map2k5, Arap1, Cdv3l1, Slc6a13, LOC679725,
Depp1, Grpel1, Tgoln2, Gstp1, Chmp5, Ung, Rps17, Enpp2, Akt1, Khk, Htra1, Plg, Irak1, Plaat3, Fmo5, Serp1, Selenop, S100a4, Jagn1, Tspan12, Sod1, Agxt2, Msrb1, Plac8, Prelid1,
Macroh2a1, Amacr, Retreg1, Abcb11, Col18a1, Sdf2l1, C4bpa, Gamt, Mgat4b, Gnmt, Lcn2, Hpn, Urod, Kdelr2, Ywhah, Ebp, Pcolce, Cox5a, Ctsh, Dcxr, Zfand6, Col4a1, Alad, Sc5d, Rab11a,
Dhtkd1, P4hb, Fth1, Bola1, Ccl6, Tarbp2, Cox14, Hsd17b2, C1qb, Dnase1l3, Selenow, Hacl1, Apoa5, Hadh, Upb1, Tbca, Vtn, Txnip, Abca8a, Pemt, Ltap1, Tprg1l, Tmem14c, Hp, Psmb10,
Npc2, Tnfrsf9, Sephs2, Ndufb11, Eif3h, Churc1, RGD1565889, Gcgr, Azgp1, Atp5mc2, Rab17, Tmem248, Fcna, Calm2, Fbp1, Tmed7, Pigr, Isca2, Rps6, Map4k3, Naxe, Cpq, Stmp1, C4bpb, Aadac,
Dusp11, Rpl32, Fcgrt, Serpind1, Slc27a2, Ntmt1, Rps15, Slc22a18, Emc3, Commd6, Serpina10

Down-regulated or lower (264):
Lhpp Lcat Cyp1a2 Pck1 Psma6 Mpc1 Nptxr Etfb Mrps7 Suclg1 S100b Ttn Akr1d1 Grhpr Rcbtb2 Rpl39 Pts Dapk1 Ldha Nlgn2 Tmem183a Cops9 Mpnd Apoc1 Adipor2
RGD1563521 Btf3 Itih3 Hspb3 Thada Proc Nt5e Kynu Ndufb5 Ppa1 Helz2 Ubqln1 Cyp2c11 Rnf8 Echs1 Pabir1 Napa Zfhx4 Mdh2 Tmbim6 Clpx Mrps24 Pgam1 Tnfsf12 Atp5mc3
Atp5pb Med1 Adi1 Slc34a2 Sult1e1 Ube2z Atp6ap2 Hspa5 Ndufv2 Tfrc Rps11 Tsku Dpys Cyp3a18 Retsat Enpp3 Ca3 Akr7a3 Taldo1 Tmem205 Sars1 Akr1a1 Lypla2 Ankrd13c Pcbp1
Cycs Acadl Adora3 Rnase4 Lamtor2 Clp1 Cxcl12 Cxxc5 Decr1 Calm3 Canx Apoa2 Hprt1 Marchf6 Inhbe Pttg1ip Serpina3m Pacc1 Atp5f1a Otc Sert1 Cdo1 Trap1 Nipsnap3a Aldh6a1
Ssr2 Irf7 Tspan31 Apoa1 Slco1a1 Pon1 Plpp3 Mif Slc25a25 Hspe1 Cdc42 Gda Cavin3 Secisbp2l Immt Tst Ppp1r3c Rpl6 Dlc1 Peli1 Carhsp1 Cyp4f6 Acaa1b Uqcrh Ttc13
Stmn1 G0s2 Rab3ip Popdc2 Acta2 Glyatl2 Mrps5 Acsl1 Rpp14 Mgat3 Abcc6 Ldhal1 Mgst1 Gk Pdia3 Adh1c Ddx6 Gsta3 C9 Glul Cmtr1 Hmgn1 Mtch2 Pecr Lman1
Insig2 Tuba1b Rarres2 Creld2 Hmga2 Fam162a Cd14 Cyp7a1 Psmg1 Copb2 Vps51 Cyp3a23-3a1 Comt Pxmp2 Sdhb Mmp2 Fabp1 Scn4a Smad5 Fabp7 Slc22a1 Hibadh C3 Trappc1 Rnf10
Ghdc Tsc22d1 Mst1 Ptpn21 Ybx3 CES5 Apoe Gstt3 Acaa2 Lamp1 Arhgef19 Bach1 Psma4 Dars1 Mrps31 Capn15 Esd Psma1 Nfib Pgk1 Pnrc1 Nme2 Idi1 Acss2 Creg1
Atp5f1c Dusp7 Ptgr1 Fbxo9 Tacr1 Nrep Znrf1 Gckr Optn Ppp4r3a Banf1 Tubb4b Pmvk Kcna2 Ndufs7 Pklr Cyp2c22 Qki Dusp3 Stac3 Wbp1l Ibsp Dusp2 Rps8 Lypla1
G6pc1 Uqcrc2 Oas1k Sigmar1 Btf3l4 Lage3 Swi5 Tmed9 Tpt1 A2m Perp Lias Snw1 Mrps12 Ugp2 C1qbp Gbe1 Bkgd Cth Ei24 Ces1c Rbis LOC685548 Pgap6 Glod5
Tat RGD1309362 Ephx1 Dnpep Fbxw11 Zfp36l1 Cideb Dhrs1 Nit1 Adra2b Kank1 Sccpdh Fmo1 Cdh1
